Organism: Homo sapiens
Source: Enrichr library MCF7 Perturbations from GEO
Set type: genes differentially expressed in MCF7 cells after a perturbation
Resource: http://www.ncbi.nlm.nih.gov/geo/

Up-regulated or higher (265):
ACTB, ADRM1, AHSA1, ALDOA, ALYREF, ANAPC11, ANKRD39, APRT, ARPC1B, ASS1, ATP5F1B, ATP5F1E, ATP5MG, ATP5MK, ATP5PB, ATP6AP1, ATP6V0B, AUP1, BLOC1S2, BLVRB, BOLA2, BOLA3, BRI3BP, C11ORF48, C12orf57,
C19orf53, CAPZA1, CCT3, CCT6A, CCT7, CD63, CD81, CDIPT, CEBPB, CKS1B, CLDN3, CLDN7, CLIC1, COPS9, COX14, COX6C, COX8A, COXFA4, CRABP2, CTSD, CXXC5, CYB561, CYB561D1, CYC1, DAD1,
DANCR, DCAF6, DDOST, DDX39A, DDX47, DHCR24, DNAJB11, ECHS1, EEF1A2, EEIG2, EIF3K, EIF4A1, EIF4EBP1, EIF5A, ELOB, ELOF1, ELOVL1, EMG1, EOLA1, ERG28, FAU, FTH1, FTH1P5, FTL, FXYD3,
G6PD, GDF15, GEMIN6, GHITM, GLA, GLO1, GNB2, GPI, GPRC5A, GPX4, H1-2, H2AC19, H2AJ, H2BC12, H2BC12L, H2BC5, H3-3B, HERPUD1, HINT1, HNRNPA0, HSD17B10, HSPB1, IER2, IER3, IMP4,
ISCA1, ISG15, KARS1, KDELR2, KRT18, LAPTM4A, LAPTM4B, LASP1, MBOAT1, MEST, MIF, MRPL14, MRPL57, MRPS23, MRPS24, MRPS28, MSMO1, MSRB1, MT-CO2, MT-CO3, MT-ND2, MT-ND6, MTCH1, MYADM, MZT2A,
NACA4P, NCBP2AS2, NDUFA13, NDUFAB1, NDUFB2, NDUFS5, NDUFS6, NHERF1, NHP2, NME1-NME2, NT5C3A, OAZ1, ODC1, ORMDL2, P4HB, PCBP1, PFDN5, PHB1, PHB2, PHLDA2, PKIB, PLOD3, POLR2G, POLR2H, POLR2I,
POLR3K, PPIB, PRDX1, PRDX5, PRELID1, PRMT1, PRR13, PRSS23, PSMA1, PSMA4, PSMB3, PSMB5, PSMB6, PSMB7, PSMC1, PSMD8, PUF60, RAB5IF, RAN, RAP1B, RHOD, RNF114, RNF181, RPL10A, RPL11,
RPL12, RPL13A, RPL13AP6, RPL18AP3, RPL19, RPL22L1, RPL23A, RPL24, RPL27, RPL27A, RPL29, RPL34, RPL35, RPL36, RPL36AL, RPL38, RPL39, RPL4, RPL41, RPL5, RPL9, RPLP0, RPLP0P6, RPS11, RPS12,
RPS14P3, RPS15, RPS16, RPS21, RPS23, RPS25, RPS3, RPS3A, RPS4X, RPS5, RPS7, RPS8, RPS9, RPSA, RTN3, S100P, SDC1, SEC61A1, SEC61G, SELENOW, SERPINA3, SF3B5, SFN, SLC25A24, SLC25A3,
SLC25A6, SLC39A6, SLC7A5, SNHG15, SNRNP25, SNRPD2, SNRPD3, SOD1, SPPL2A, SSR4, STUB1, TALDO1, TDG, TFF1, TFRC, TIMM8B, TKT, TMBIM6, TMED9, TMEM147, TMEM208, TNFRSF12A, TOMM5, TOMM6, TOMM7,
TPD52L2, TRMT112, TUBA1C, TUBB, TUBB6, UBA52, UBC, UBE2M, UFC1, UQCR10, VAMP8, VDAC2, XBP1, ZFAND2A, ZNG1A

Down-regulated or lower (335):
ABRACL, ACLY, ADI1, AGR2, AKR1C3, ALCAM, AMZ2, ANP32B, ANXA2, ANXA2P2, ANXA3, AP3S1, APP, APPBP2, ARL4A, ARLN, ARPC2, ATOX1, ATP1B1, ATP5PF, ATP6V0E1, ATRAID, BAG3, BCAS2, BEX3,
BMI1, BNIP3L, BOD1, BRIP1, BRK1, BTBD1, BTF3, BTG1, C17orf58, C2orf69, CAMK2N1, CBX1, CBX3, CCDC59, CCNI, CD24, CD47, CD55, CDK7, CDKN1B, CDKN3, CENPK, CETN2, CHCHD2, CHMP2B,
CHMP3, CIAO2A, CMC1, COPRS, COX7B, CREG1, CSDE1, CSTA, CTNNAL1, CUTA, CYP51A1, CYTOR, DBF4, DBI, DCPH1, DDIT4, DDX5, DEK, DHFR, DKK1, DPM1, DSP, DSTN, DYNLL1, DYNLT1,
EBAG9, EEF1B2, EEF2, EFR3A, EIF3E, EIF3H, EIF3L, EIF4H, EMB, EMP2, ENOPH1, EPAS1, EPS8, ERH, ERMP1, FAM162A, FBP1, GABARAPL2, GATA3, GATA3-AS1, GBE1, GCSHP5, GDE1, GNG10, GNPNAT1,
GOLPH3, GON7, GPR160, GSTM3, GTF2IP1, GULP1, H2AZ2, H3P6, H4C3, HACD2, HDAC1, HDGFL3, HEBP1, HEBP2, HIGD1A, HILPDA, HLA-DRB1, HLTF, HMCN1, HMGB1, HMGB2, HMGN1, HMGN2, HMGN3, HNRNPA1,
HNRNPA1L2, HNRNPA2B1, HNRNPA3, HSPA1A, ID1, ID2, ID3, IFT20, IGFBP3, IL1R1, ISOC1, ITGAV, ITM2B, KHDRBS1, KIAA1191, KLHDC2, KPNA2, KPNB1, KRCC1, KRT10, KTN1, KYNU, LDHA, LDOC1, LGALS1,
LGALS3, LOC645166, LSM6, LTA4H, LTAP1, LXN, LYSET, LYSMD2, MARCKSL1, MB, MBD4, MGST3, MICU2, MIR1244-3, MITD1, MLPH, MORF4L1, MRFAP1, MRPL33, MRPS21, MT-ND3, MT1HL1, MT1X, MT2A, MUCL1,
MYL12A, MYO1B, MYO5C, NAA50, NAE1, NANS, NAP1L1, NBN, NBPF14, NBPF15, NBPF9, NDRG1, NDUFA1, NEK7, NELL2, NFKBIA, NIPSNAP3A, NMD3, NOP58, NPC2, NPM1, NQO1, NR2F2, NRAS, NUCKS1,
NUTF2, OPHN1, OSBPL9, OTUD6B-AS1, PABPC1, PABPC3, PAPSS1, PARK7, PCDH10, PCLAF, PCNA, PCNP, PDLIM1, PFN2, PGRMC1, PIAS3, PLK2, PLOD2, PLS1, PMP22, PNRC1, PPA1, PPIC, PPP1R15B, PPP3CA,
PPT1, PRC1, PRKAR2B, PRMT6, PRXL2A, PSMA6, PSMB4, PSMG2, PTMA, PTMAP5, PTRHD1, PTTG1, PTTG1IP, RAB1A, RAB5A, RAB9A, RAD21, RAD51C, RALA, RANBP1, RBBP7, RFC4, RND3, RNF11, ROBO1,
RPE, RPL22, RPL6, RPN2, RPS27L, RPS6KB1, RRM2, RTRAF, S100A10, S100A11, SCOC, SCP2, SEC31A, SEC61B, SELENOT, SEMA3C, SH3BGRL, SH3BP5, SKA2, SLC27A6, SLC35A1, SLC38A1, SLC38A2, SMAP1, SMIM14,
SMIM15, SMIM19, SMS, SNRPB2, SNRPG, SNX3, SSB, STARD3NL, STAU1, SULF2, SUMO3, SUMO4, SYTL2, TATDN1, TAX1BP3, TBC1D9, TBCA, TCEAL1, TCEAL4, TCFL5, TFPI, THAP12, THOC7, TIMMDC1, TMBIM4,
TMEM230, TMEM263, TMEM64, TMSB10, TMSB4X, TOP2B, TPD52, TPD52L1, TPM1, TRIM33, TRIM37, TRMT5, TSEN34, TSPAN13, TSTD1, TTC19, TUBA1A, TUFT1, TWSG1, UBE2E3, UBE2Q2, UBR7, UGDH, UQCRC2, VAMP7,
VRK1, WWP1, YME1L1, YWHAB, YWHAG, YWHAZ, ZCRB1, ZDHHC20, ZNG1F, ZWINT

Set: BRCA1 siRNA GSE40730 mcf7:136
Study: GSE40730
